# CPC013 MCF7 6H-BRD-K76236182-10.0

Organism: Homo sapiens
Source: Enrichr library LINCS L1000 Chem Pert
Set type: genes differentially expressed after treatment with a drug or compound
Resource: https://clue.io/

Up-regulated or higher (27):
AAK1, ADARB1, ALPG, AMDHD2, ARID5B, ARL2BP, C1orf56, CARMIL1, CLTA, COX7A2, COX7B, CR2, DYNC1LI2, FBXO11, GAPDH, IGHM, KIAA0753, MAGEB2, NCK2, NPY, NR3C1, PROS1, PTK2B, TBC1D31, TCP11L1,
ULK2, USP14

Down-regulated or lower (20):
ATP2B2 ATXN10 BHLHE40 CCNA1 CDK10 DENND3 ECEL1 FLJ11292 FNDC3A GABRQ GNAS GOLGB1 HBB HLTF ICAM1 ITCH MBD3 MELK NTRK2 PPP1R7
